Organism: Homo sapiens
Source: Enrichr library LINCS L1000 Chem Pert
Set type: genes differentially expressed after treatment with a drug or compound
Resource: https://clue.io/

Up-regulated or higher (15):
ADGRB1, ARHGAP25, ARL6IP4, BCR, BET1, BSPRY, CASP10, DICER1, EML3, HSPH1, IGHM, MELK, NREP, PHGDH, ZNF586

Down-regulated or lower (8):
- ALG12 (ALG12 alpha-1,6-mannosyltransferase)
- ALOX5AP (arachidonate 5-lipoxygenase activating protein)
- BEX4 (brain expressed X-linked 4)
- CCND1 (cyclin D1)
- CLEC7A (C-type lectin domain containing 7A)
- HFE (homeostatic iron regulator)
- NR4A3 (nuclear receptor subfamily 4 group A member 3)
- PPP1R17 (protein phosphatase 1 regulatory subunit 17)

Gene set: CPC012 PC3 24H-geldanamycin-10.0
